Organism: Homo sapiens
Source: Harmonizome dataset Carcinogenome Chemical Perturbation Carcinogenicity Signatures
Set type: small molecule perturbation
Association: gene-small molecule perturbation associations by differential expression of gene following small molecule perturbation
Measurement: gene expression by L1000 assay

Increased expression (3):
CYB561, LRPAP1, MELK

Decreased expression (8):
AKR7A2, ALDH1A1, AKR7A3, YTHDF1, CPNE3, TM9SF3, HSPB1, ZBTB35

Gene list: CRCGN015_HEPG2_48H:K06
dimethoxane 10.98 um perturbation at 48 h in HEPG2 (Carcinogenome)
